# nomegestrol-6362

Organism: Homo sapiens
Source: Harmonizome dataset CMAP Signatures of Differentially Expressed Genes for Small Molecules
Set type: small molecule perturbation
Association: gene-small molecule associations by differential expression of gene following small molecule perturbation
Measurement: gene expression by microarray

Increased expression (100):
- ABCC1 (ATP binding cassette subfamily C member 1 (ABCC1 blood group))
- ADGRL1 (adhesion G protein-coupled receptor L1)
- ALG12 (ALG12 alpha-1,6-mannosyltransferase)
- AP1S1 (adaptor related protein complex 1 subunit sigma 1)
- APOBEC2 (apolipoprotein B mRNA editing enzyme catalytic subunit 2)
- ATOSB (atos homolog B)
- BRF2 (BRF2 general transcription factor IIIB subunit)
- CACNB2 (calcium voltage-gated channel auxiliary subunit beta 2)
- CCDC71 (coiled-coil domain containing 71)
- CCNO (cyclin O)
- CCSER2 (coiled-coil serine rich protein 2)
- CDC25A (cell division cycle 25A)
- CDC42 (cell division cycle 42)
- CDH6 (cadherin 6)
- CDKN1C (cyclin dependent kinase inhibitor 1C)
- COL1A1 (collagen type I alpha 1 chain)
- COQ7 (coenzyme Q7, hydroxylase)
- CPAP (centrosome assembly and centriole elongation protein)
- CPLANE1 (ciliogenesis and planar polarity effector complex subunit 1)
- CSE1L (chromosome segregation 1 like)
- CYP2A6 (cytochrome P450 family 2 subfamily A member 6)
- DST (dystonin)
- E2F5 (E2F transcription factor 5)
- EFNA3 (ephrin A3)
- EFNB3 (ephrin B3)
- EMP1 (epithelial membrane protein 1)
- FAM234B (family with sequence similarity 234 member B)
- FBXO31 (F-box protein 31)
- FBXW10B (F-box and WD repeat domain containing 10B)
- GAMT (guanidinoacetate N-methyltransferase)
- GHR (growth hormone receptor)
- GPR3 (G protein-coupled receptor 3)
- GPRIN2 (G protein regulated inducer of neurite outgrowth 2)
- HDAC11 (histone deacetylase 11)
- HMOX2 (heme oxygenase 2)
- HOXA1 (homeobox A1)
- HOXB5 (homeobox B5)
- HROB (homologous recombination factor with OB-fold)
- IKBKE (inhibitor of nuclear factor kappa B kinase subunit epsilon)
- IL11 (interleukin 11)
- ITFG2 (integrin alpha FG-GAP repeat containing 2)
- ITPR1 (inositol 1,4,5-trisphosphate receptor type 1)
- KCTD13 (potassium channel tetramerization domain containing 13)
- LAMC2 (laminin subunit gamma 2)
- LDB1 (LIM domain binding 1)
- LHPP (phospholysine phosphohistidine inorganic pyrophosphate phosphatase)
- LRRC8B (leucine rich repeat containing 8 VRAC subunit B)
- LSM14B (LSM family member 14B)
- MAK (male germ cell associated kinase)
- MINK1 (misshapen like kinase 1)
- MON1B (MON1 vesicular trafficking associated B)
- MYL4 (myosin light chain 4)
- NIPAL2 (NIPA like domain containing 2)
- NMT1 (N-myristoyltransferase 1)
- NOX1 (NADPH oxidase 1)
- NPTXR (neuronal pentraxin receptor)
- NRP2 (neuropilin 2)
- NUMA1 (nuclear mitotic apparatus protein 1)
- OPA3 (outer mitochondrial membrane lipid metabolism regulator OPA3)
- OSBP2 (oxysterol binding protein 2)
- PDE4DIP (phosphodiesterase 4D interacting protein)
- PLCH1 (phospholipase C eta 1)
- PLD2 (phospholipase D2)
- PLEKHA6 (pleckstrin homology domain containing A6)
- PMS2P3 (PMS1 homolog 2, mismatch repair system component pseudogene 3)
- PPFIA3 (PPFI scaffold protein A3)
- PRRC2B (proline rich coiled-coil 2B)
- PTN (pleiotrophin)
- RAD50 (RAD50 double strand break repair protein)
- RBMS3 (RNA binding motif single stranded interacting protein 3)
- RETREG1 (reticulophagy regulator 1)
- RIN3 (Ras and Rab interactor 3)
- RPL10L (ribosomal protein L10 like)
- RPL23AP32 (ribosomal protein L23a pseudogene 32)
- RPS28 (ribosomal protein S28)
- RUNDC3B (RUN domain containing 3B)
- SAPCD1 (suppressor APC domain containing 1)
- SEC14L4 (SEC14 like lipid binding 4)
- SEMA3F (semaphorin 3F)
- SETDB1 (SET domain bifurcated histone lysine methyltransferase 1)
- SLC30A1 (solute carrier family 30 member 1)
- SLC43A3 (solute carrier family 43 member 3)
- SMG7 (SMG7 nonsense mediated mRNA decay factor)
- SPTLC1 (serine palmitoyltransferase long chain base subunit 1)
- SPTLC2 (serine palmitoyltransferase long chain base subunit 2)
- SRSF7 (serine and arginine rich splicing factor 7)
- ST3GAL5 (ST3 beta-galactoside alpha-2,3-sialyltransferase 5)
- ST7L (suppression of tumorigenicity 7 like)
- STBD1 (starch binding domain 1)
- STK17B (serine/threonine kinase 17b)
- STX2 (syntaxin 2)
- TRAPPC14 (trafficking protein particle complex subunit 14)
- TSC22D2 (TSC22 domain family member 2)
- TSKU (tsukushi, small leucine rich proteoglycan)
- VWA1 (von Willebrand factor A domain containing 1)
- VWA5A (von Willebrand factor A domain containing 5A)
- YTHDC1 (YTH N6-methyladenosine RNA binding protein C1)
- ZBTB1 (zinc finger and BTB domain containing 1)
- ZMYM2 (zinc finger MYM-type containing 2)
- ZNF711 (ZFX family zinc finger ZNF711)

Decreased expression (96):
ACADS, ADAM23, ADGRG2, AGMAT, AKR1B1, ALKBH4, ANKRD40, AP1G2, APLP1, ATAD5, BATF3, BCL11B, BEX1, BPHL, CCNA1, CDK3, CEP72, CIDEB, CIRSR, CORO2A, DPF3, DPH2, DUSP8, EGF, EGR2,
ETV4, FBRS, GALNT14, GNL1, GUCY1A1, H3C2, HDHD3, HOXA6, HSD17B14, HYAL3, IRF9, ISYNA1, KDM5C, KRT6A, LRRC37A3, LZTR1, MAP3K2, MAPK3, MBTPS2, MED15, METTL25B, MFSD12, MRNIP, MRPS18C, MTHFS,
MX1, MXD3, MYOZ3, NBEAL2, NCS1, NDRG4, NPY6RP, NR1H3, NUDT13, ODAD2, PACSIN3, PC, PCSK7, PDE12, PHGDH, PLAG1, PLCD1, POMT2, PRSS16, RAC3, RAD54L2, RASA2, RGCC, RIBC2, RNF126P1,
RNF146, RUSC2, SALL2, SEC61A2, SH3GLB2, SLC12A9, SLC25A40, SSBP3, SYNE3, TAB1, THBS3, TMEM115, TMEM62, TPRA1, TRIM9, TSC22D4, TUBA3C, UBAC1, UBQLN4, UNC93B1, ZNF571
